# CPC002 HA1E 24H-fasudil hydrochloride-10.0

Organism: Homo sapiens
Source: Enrichr library LINCS L1000 Chem Pert
Set type: genes differentially expressed after treatment with a drug or compound
Resource: https://clue.io/

Up-regulated or higher (70):
- RPAIN (RPA interacting protein)
- MSX1 (msh homeobox 1)
- PLCE1 (phospholipase C epsilon 1)
- PRPF4 (pre-mRNA splicing tri-snRNP complex factor PRPF4)
- USP15 (ubiquitin specific peptidase 15)
- SYTL2 (synaptotagmin like 2)
- AKAP13 (A-kinase anchoring protein 13)
- RNMT (RNA guanine-7 methyltransferase)
- IL16 (interleukin 16)
- CPD (carboxypeptidase D)
- HNRNPH3 (heterogeneous nuclear ribonucleoprotein H3)
- HUNK (hormonally up-regulated Neu-associated kinase)
- BTNL2 (butyrophilin like 2)
- BAHCC1 (BAH domain and coiled-coil containing 1)
- NR0B1 (nuclear receptor subfamily 0 group B member 1)
- POU4F2 (POU class 4 homeobox 2)
- ANAPC5 (anaphase promoting complex subunit 5)
- PGAM1 (phosphoglycerate mutase 1)
- NPTN (neuroplastin)
- IFNAR1 (interferon alpha and beta receptor subunit 1)
- CXCR5 (C-X-C motif chemokine receptor 5)
- TXNRD1 (thioredoxin reductase 1)
- MARS1 (methionyl-tRNA synthetase 1)
- ACTL7A (actin like 7A)
- KDM4A (lysine demethylase 4A)
- CYP2A7P1 (cytochrome P450 family 2 subfamily A member 7 pseudogene 1)
- CLIP1 (CAP-Gly domain containing linker protein 1)
- SMC3 (structural maintenance of chromosomes 3)
- ATP2B1 (ATPase plasma membrane Ca2+ transporting 1)
- ABCB6 (ATP binding cassette subfamily B member 6 (LAN blood group))
- EXT1 (exostosin glycosyltransferase 1)
- PCNA (proliferating cell nuclear antigen)
- IGLV6-57 (immunoglobulin lambda variable 6-57)
- ENPP1 (ectonucleotide pyrophosphatase/phosphodiesterase 1)
- REEP4 (receptor accessory protein 4)
- CEP76 (centrosomal protein 76)
- SYNRG (synergin gamma)
- LMX1B (LIM homeobox transcription factor 1 beta)
- ZNF493 (zinc finger protein 493)
- KAT8 (lysine acetyltransferase 8)
- DUSP6 (dual specificity phosphatase 6)
- MVP (major vault protein)
- TJAP1 (tight junction associated protein 1)
- YRDC (yrdC N6-threonylcarbamoyltransferase domain containing)
- IPO7 (importin 7)
- HUS1 (HUS1 checkpoint clamp component)
- HSPG2 (heparan sulfate proteoglycan 2)
- DBI (diazepam binding inhibitor, acyl-CoA binding protein)
- WASHC3 (WASH complex subunit 3)
- RBKS (ribokinase)
- UBR7 (ubiquitin protein ligase E3 component n-recognin 7)
- LILRB3 (leukocyte immunoglobulin like receptor B3)
- BRD3OS (BRD3 opposite strand)
- PATJ (PATJ crumbs cell polarity complex component)
- ATF1 (activating transcription factor 1)
- ADCY9 (adenylate cyclase 9)
- PLEKHH3 (pleckstrin homology, MyTH4 and FERM domain containing H3)
- ADRA1A (adrenoceptor alpha 1A)
- CDC14B (cell division cycle 14B)
- ARHGEF12 (Rho guanine nucleotide exchange factor 12)
- PKLR (pyruvate kinase L/R)
- MFNG (MFNG O-fucosylpeptide 3-beta-N-acetylglucosaminyltransferase)
- INPP5B (inositol polyphosphate-5-phosphatase B)
- JUN (Jun proto-oncogene, AP-1 transcription factor subunit)
- NPEPL1 (aminopeptidase like 1)
- PRR14 (proline rich 14)
- AOX1 (aldehyde oxidase 1)
- PSG3 (pregnancy specific beta-1-glycoprotein 3)
- TNS2 (tensin 2)
- HNRNPA3 (heterogeneous nuclear ribonucleoprotein A3)

Down-regulated or lower (38):
- ABHD5 (abhydrolase domain containing 5, lysophosphatidic acid acyltransferase)
- ACYP2 (acylphosphatase 2)
- ADCY2 (adenylate cyclase 2)
- AP3S2 (adaptor related protein complex 3 subunit sigma 2)
- AQP1 (aquaporin 1 (Colton blood group))
- ARTN (artemin)
- ASAP3 (ArfGAP with SH3 domain, ankyrin repeat and PH domain 3)
- ATP6V1C1 (ATPase H+ transporting V1 subunit C1)
- ATXN7L1 (ataxin 7 like 1)
- BUB1 (BUB1 mitotic checkpoint serine/threonine kinase)
- CCL5 (C-C motif chemokine ligand 5)
- CENPM (centromere protein M)
- CHD7 (chromodomain helicase DNA binding protein 7)
- CIB2 (calcium and integrin binding family member 2)
- CLDN7 (claudin 7)
- COMT (catechol-O-methyltransferase)
- CPS1-IT1 (CPS1 intronic transcript 1)
- DEPDC5 (DEP domain containing 5, GATOR1 subcomplex subunit)
- DKK3 (dickkopf Wnt signaling pathway inhibitor 3)
- E2F4 (E2F transcription factor 4)
- EHD1 (EH domain containing 1)
- EHMT1 (euchromatic histone lysine methyltransferase 1)
- EIF1AX (eukaryotic translation initiation factor 1A X-linked)
- ERG (ETS transcription factor ERG)
- ESRRA (estrogen related receptor alpha)
- FAM163A (family with sequence similarity 163 member A)
- GYS1 (glycogen synthase 1)
- HADHB (hydroxyacyl-CoA dehydrogenase trifunctional multienzyme complex subunit beta)
- HEG1 (heart development protein with EGF like domains 1)
- ILK (integrin linked kinase)
- KDSR (3-ketodihydrosphingosine reductase)
- MYDGF (myeloid derived growth factor)
- NMT1 (N-myristoyltransferase 1)
- PUM2 (pumilio RNA binding family member 2)
- RFC2 (replication factor C subunit 2)
- SOCS2 (suppressor of cytokine signaling 2)
- ZNF821 (zinc finger protein 821)
- ZNF862 (zinc finger protein 862)
